Organism: Homo sapiens
Source: Harmonizome dataset NIBR DRUG-seq U2OS MoA Box Gene Expression Profiles
Set type: drug perturbation
Association: gene-drug perturbation associations by differential expression of gene following drug perturbation
Measurement: gene expression by RNA-seq

Increased expression (13):
UQCR10, MYL2, TIMM8B, MYL6, RPL36A-HNRNPH2, TMSB10, UQCRQ, SF3B6, EEF1D, UBA52, RPS12, RPS17, COX7C

Gene list: BB-99-UN48_1uM
Dose=1uM, 1-(2,6-Dichlorophenyl)-2-(furan-2-yl)-5-methyl-4-(2-methylpropyl)imidazole (Novartis, 155565880)
Link: https://pubchem.ncbi.nlm.nih.gov/compound/155565880
